GSC
Homo sapiens, Harmonizome dataset CM4AI KOLF21J CRISPRi Gene Perturbation Atlas

goosecoid homeobox. This gene encodes a member of the bicoid subfamily of the paired (PRD) homeobox family of proteins. The encoded protein acts as a transcription factor and may be autoregulatory. A similar protein in mice plays a role in craniofacial and rib cage development during embryogenesis. [provided by RefSeq, Jul 2008] (NCBI Entrez Gene Database, 145258)

Set type: gene perturbation
Association: gene-gene perturbation associations by differential expression of gene A following perturbation of gene B
Measurement: gene expression by RNA-seq

Increased expression (238):
MYOM3, GPR33, PRSS33, DUSP9, PNOC, HPX, MYO1A, CD68, IRF5, XCR1, SDSL, THPO, MUC16, SLC5A11, C2CD4A, RANBP3L, ACOT12, RAD51AP2, EFCAB9, LY6L, VXN, GPR150, HRG, MEP1A, PCDHGA9,
LRG1, TAL1, SIGLEC1, TYRP1, KRT23, MGAM2, PGBDF, SKOR2, IL5RA, OR2AG1, TMEM174, PLCH2, GJB5, FETUB, PAX2, PTH2, PECAM1, TSHZ1, HMX3, C2orf78, CHRNB3, MYL3, RNF39, PRR29, ABCA4,
IFITM10, MPL, OXT, CA1, POSTN, PTGER1, CACNG1, GNAT3, SYCE3, LRRC63, CRYGA, CCDC83, SPINK1, CIMIP7, CD300LF, PNLIPRP2, ELOVL3, ASB9, GCSAM, MAGIX, F5, ARL14EPL, CSAG3, OPRM1, GBP6,
MISP3, SMIM32, TEX50, ANKRD42-DT, REELD1, NOTCH2NLB, SMIM35, CALHM5, RTL9, GMCL2, LRRN4CL, HNF1B, MTNR1B, DTHD1, NRN1, COX4I2, CD5, PLEK, SLC26A9, ADGRE3, MC4R, TUBA3D, VIT, OR8D4, ABCB11,
TAS1R2, PRR4, C1QTNF9, GZMM, TPTE, TFEC, CYP3A4, TMEM236, RSPH6A, RAB5B, GSTT2B, DQX1, ART1, CERKL, PDCD1LG2, IP6K3, GP2, OR56A4, FNDC8, ITGBL1, TP53AIP1, LY9, GNG8, TOPAZ1, ACSM5,
NT5C1B, DBX1, RETNLB, PTPN20, MUC13, IL19, FIBIN, TRIM55, TEX19, CD244, THBD, FANCM, NIPAL4, TDRD10, CATIP, SLC6A17, MLIP, TIGD3, ZC3H11D, COX7B2, ANKRD65, ABCA13, SLITRK1, ROM1, GBX2,
NRGN, TRAF3IP3, PPP1R27, NFE2, NATD1, TMEM213, C1orf185, EOMES, CLNK, IRX5, PATE4, ASCL1, SLC25A31, BCL2L15, NR2F2, FGF10, FLG2, PCDHGA11, POTEJ, GOLGA8J, CHTF8, GJC2, MAGEA12, ZNF831, TMPRSS12,
CTSO, CBR3, RPL3L, MEIOB, ZSWIM8, DGLUCY, SESN3, SYT3, HSPA1A, CUL3, TRAM1, ARL1, GRK2, NPIPB5, PCYOX1L, TMEM63C, SLC29A2, MAMDC4, NIM1K, ACP2, ZNF572, TMEM31, TRPM2, TANC1, RIC8B,
ADAMTS20, DPH5, RASSF8, SDE2, MMP3, RNF34, TTC32, ARHGEF33, RP9, FN1, MFSD12, DRC2, SAXO6, HPRT1, L3MBTL4, ZNF488, REEP3, LRRK1, POMGNT2, TBC1D9, INPP5F, PHKB, ATP5F1E, RUBCNL, PTPRK,
MRPL48, RPL38, PZP, CUL7, TMEM168, PIGB, EYA1, ARHGAP9, CMYA5, ZFP3, CYP2A13, TRIM26, ADRA1A

Decreased expression (104):
ZNF319, VPS51, HSD17B1, LRRC43, SPIN1, VSTM2B, OTX1, ADCY10, GK, FAM110D, TMEM70, FBXL19, CCHCR1, ASB7, GFI1B, RERGL, ZNF396, SIGLEC15, TENT5D, PITX2, TM4SF19, ACRBP, ARHGEF15, LY6G6D, SMIM45,
BHLHE40, USP50, NPIPA7, COLEC10, SPDYE6, RAB36, XKR3, PLCZ1, PARVG, DNAAF1, KLF5, ITGA11, NR1I3, GNA15, PCDHA6, SIPA1, CC2D1B, NT5DC2, DALRD3, MCM3, GGNBP2, ANOS1, CYB561D1, MID2, HPS4,
ARFRP1, RNPEPL1, MAP7D2, EIF1AX, KIF23, NPM1, HRH3, LHCGR, MSI1, FABP5, ISG15, TBCD, ISG20, ACSL3, MDP1, TTI2, TDRD5, FMO4, CHERP, SYAP1, FOXI3, HLTF, MSR1, AHNAK, ASB6,
TRAPPC14, FMO5, CMSS1, ZNF585B, TICRR, MKRN2OS, TAOK1, KCNN3, ELFN1, CNTD1, OCLN, CDH9, PNPLA8, C2CD4D, DUSP13B, HAUS5, SPATA21, LRCH2, TRAPPC2, PRR36, GDI2, SNX17, GSN, AK5, CYB5R2,
PARK7, RAB20, RPP38, ZNF766
